BPHL
Homo sapiens, Harmonizome dataset CM4AI KOLF21J CRISPRi Gene Perturbation Atlas

biphenyl hydrolase-like (serine hydrolase). This gene encodes a member of the serine protease family of hydrolytic enzymes which contain a serine in their active site. The encoded protein may play a role in activation of the antiviral prodrug valacyclovir. Alternatively spliced transcript variants have been described.[provided by RefSeq, Jan 2009] (NCBI Entrez Gene Database, 670)

Set type: gene perturbation
Association: gene-gene perturbation associations by differential expression of gene A following perturbation of gene B
Measurement: gene expression by RNA-seq

Increased expression (188):
OGA, ITIH6, SVOP, CSMD3, C7orf57, RIMBP2, RBM46, IL36R, SPAG4, FGFBP1, ARMC12, DBX2, TSKS, PPP1R27, GPBAR1, VSX2, NCCRP1, SLC22A25, MMP20, C19orf38, ATP13A5, ACTL8, SLC5A9, NR1H4, PDE6C,
OVGP1, RFPL2, LILRA6, GJA3, GJA9, TPBGL, CDH5, GPR55, SIGLEC9, LRG1, TNFSF10, TGFB3, SUSD2, CXCL1, ADAMTSL2, C1orf146, SLC22A13, AIFM3, FOXR1, SLC46A2, GNLY, PRR23C, EPPIN, SLC35G5, LSM1,
BTLA, MUC5B, C2orf80, PCDHA8, ST6GALNAC2, LTB4R2, PKD2L1, SLC2A2, APOBEC3H, IFIT1B, ADRB1, ASB9, ELFN2, LOC124901872, TEX53, RBM33-DT, REELD1, SMIM45, H2BC12L, TEX13C, CALHM5, LORICRIN, MIOX, RAB36, ALG10B,
CELA2A, GLIPR1L2, APOBEC4, GDF10, BRSK1, HPR, IDH3A, C9, CAPN8, FCMR, ZNF441, OR52E4, GPR37L1, SDR16C5, DYNAP, LTA, GDF7, SPATA31H1, TMEM72, POTEF, DGCR6, IGFALS, ZNF626, GOLGA6A, CALHM3,
SULT2A1, SLC6A13, CYS1, CEBPE, HAMP, KCNK3, C5AR2, ACKR2, MSMB, TMIGD2, ECM1, SMNDC1, PLA2G4D, ENDOU, CCDC185, OR2L3, SH2D1A, NYX, TYR, SERPINB8, LRRN4, C22orf31, SLC36A2, CCDC170, POTEM,
ATP10B, SYNGR4, VWA3B, BCO1, ISLR, DHH, THBD, DENND1C, UNCX, SPHKAP, GALNTL5, MLC1, SPNS2, DBH, PRG2, CD3G, FXYD3, TPRX1, NMUR1, SPAG6, THEMIS, ITIH2, LGALS2, PRDM12, TAS2R13,
NAA11, OR5V1, ANKK1, OCSTAMP, ICAM4, SPATC1L, OR14A2, TEX35, PTCRA, SLCO1C1, CHAT, AQP1, TGM6, AMDHD1, MYOZ2, ZNF732, LY6G5C, SOX30, MMP10, DNAJC2, JPT2, NDUFB4, PDLIM3, SHFL, EP400,
NRL, ACSS1, DNAAF3, ZNF217, RAP2B, RAB2A, SHLD1, TULP1, MRPL38, FN1, RAVER1, ARID1A, ACOT9

Decreased expression (77):
PPP1R1B FZD1 BPHL ZNF610 ALOX12B PKP1 POU5F2 HAS1 C3orf22 NPSR1 TRPV2 TTLL9 FBN2 CSE1L ZNF568 TLN2 CPHXL2 CACNA1I TM4SF1 MGAT4C IGSF23 MTMR10 GTSF1 TOPBP1 TFEB
VIT PNMA6F SLC26A4 SCN2B IGFL4 CYSRT1 GDPD3 C6orf163 BHLHA15 JSRP1 GTF3C4 SYT7 HCLS1 RELN PKHD1L1 SMIM10 CSPG4 GCNT7 KLHL26 NFAT5 HDAC9 BNIP2 SLC66A1 ENO4 TSC22D4
PLEKHM2 COL10A1 PAN2 FNBP1L SAAL1 CEL AKAP5 NR4A2 MYO9B OSBPL5 ZNF644 RBP2 CLEC2D MRE11 PINK1 ZNF783 GADD45A DLEU7 TRIM52 KCNH2 SHMT2 ZFPM2 EPOP DNAH14 GPR139
RASA2 RANBP6
